Organism: Homo sapiens
Source: Enrichr library LINCS L1000 Chem Pert
Set type: genes differentially expressed after treatment with a drug or compound
Resource: https://clue.io/

Up-regulated or higher (12):
- ALDH3A1 (aldehyde dehydrogenase 3 family member A1)
- ASAP2 (ArfGAP with SH3 domain, ankyrin repeat and PH domain 2)
- BBS10 (Bardet-Biedl syndrome 10)
- CYLD (CYLD lysine 63 deubiquitinase)
- DLEC1 (DLEC1 cilia and flagella associated protein)
- HUS1 (HUS1 checkpoint clamp component)
- IFT74 (intraflagellar transport 74)
- ING1 (inhibitor of growth family member 1)
- INHBE (inhibin subunit beta E)
- MVB12B (multivesicular body subunit 12B)
- NTRK2 (neurotrophic receptor tyrosine kinase 2)
- RRAGA (Ras related GTP binding A)

Down-regulated or lower (10):
- CENPN (centromere protein N)
- CFAP68 (cilia and flagella associated protein 68)
- CUL4B (cullin 4B)
- FUT9 (fucosyltransferase 9)
- GNL3L (G protein nucleolar 3 like)
- HADH (hydroxyacyl-CoA dehydrogenase)
- HOMER3 (homer scaffold protein 3)
- PWP1 (PWP1 homolog, endonuclein)
- RRP1B (ribosomal RNA processing 1B)
- ZNF10 (zinc finger protein 10)

Set: CPC015 MCF7 6H-iopanoic acid-10.0
